Gene list: estradiol_human_estrogen receptor (ER)-positive MCF7 breast cancer cells_GDS3217_ligand:41
Species: Homo sapiens
Database: Enrichr library Ligand Perturbations from GEO
Study: GDS3217
Set type: genes differentially expressed after treatment with a ligand
Resource: http://www.ncbi.nlm.nih.gov/geo/

Up-regulated or higher (276):
AARS1, ABCE1, ADRM1, AHSA1, AIMP2, AMIGO2, AREG, ARMCX6, ASS1, ATP5F1B, ATP5MC1, ATP5MC3, ATP5MJ, ATP5MK, B4GALT1, BANF1, BNIP3, BOLA2, BOLA3, C14orf119, C19orf53, C1QBP, CA12, CALB2, CCT2,
CCT3, CCT4, CCT5, CCT6A, CCT7, CCT8, CDC20, CDK2AP1, CDKN3, CEBPB, CELSR2, CFAP20, CIAO2B, CKS1B, CMC2, COA4, COPS9, COX6B1, COX6C, CRELD2, CS, CTSD, CXXC5, CYC1, CYCS,
DARS2, DCTPP1, DDX21, DDX39A, DHCR7, DHRS2, DNAJA1, DRG1, DYNLL1, DYNLT3, EBPL, EGR3, EIF3CL, EIF3D, EIF3I, EIF3K, EIF4A1, EIF4H, EMG1, FBL, FDFT1, FKBP4, FTL, G6PD, GAPDH,
GARS1, GDI2, GLA, GLO1, GLRX2, GPI, GREB1, H2AJ, HINT1, HNRNPAB, HSP90AA1, HSP90AB1, HSP90B1, HSPA8, HSPB1, HSPB8, HSPE1, HSPH1, IARS1, IDI1, IL20, ILF2, IMP4, ISG15, KARS1,
KRT18, KRT8, LAPTM4B, LDHA, LINC00052, LSM3, LYSMD2, MANF, MAPK6, MDH1, MIF, MRPL15, MRPL16, MRPL3, MRPL36, MRPL37, MRPS17, MRPS2, MRPS23, MRPS24, MSMO1, MT-ATP6, MT-CO2, MT1X, MT2A,
NAA20, NACA, NDUFAB1, NDUFB9, NDUFS3, NDUFS5, NELFCD, NHERF1, NHP2, NME1, NME1-NME2, NOL11, NOP10, NOP58, NPM1, NPY1R, NUP107, OAZ1, PA2G4, PAICS, PDIA6, PEG10, PGAM1, PGR, PHB1,
PHB2, PKIB, PKM, PNP, PNPT1, POLR2G, POLR2J, PPIA, PPIB, PPIF, PPM1K, PRDX1, PRDX4, PRELID1, PRMT1, PRMT5, PRPF4, PRSS23, PSMA1, PSMA5, PSMA6, PSMA7, PSMB3, PSMB4, PSMB5,
PSMB6, PSMB7, PSMC1, PSMC3, PSMD11, PSMD12, PSMD14, PSMD2, PSMD8, PTP4A1, PTRH2, PTTG1, RAB31, RAB5IF, RAN, RARS1, RNASEH2A, RPL13AP6, RPL17, RPL22L1, RPL23A, RPL26L1, RPL36, RPL36A, RPL4,
RPL9, RPN2, RPS15, RPS18, RPS26, RPSA, RRM2, RTRAF, RUVBL1, S100A7, S100A8, S100A9, SCD, SEC13, SEC61G, SELENOT, SERF2, SERPINA3, SF3B5, SF3B6, SGK3, SIAH2, SLC25A5, SLC26A2, SLC38A2,
SLC3A2, SLC7A5, SLIRP, SMIM15, SNHG1, SNRNP25, SNRPA1, SNRPB, SNRPD2, SNRPD3, SNRPG, SRM, SRSF2, STARD10, STIP1, STUB1, SUSD3, SYTL5, TAGLN2, TCN1, TFAP2C, TFF1, TFRC, TKT, TMEM64,
TOMM5, TOMM6, TPBG, TPD52L1, TRMT112, TSKU, TUBA1A, TUBA1B, TUBA1C, TUBB, TUBB3, TUBB4B, TUBB6, UBA52, UBE2C, UBE2M, UBE2S, UBE2T, UQCRFS1, UQCRH, UQCRQ, VDAC2, XPOT, YBX1, ZNG1A,
ZWILCH

Down-regulated or lower (324):
CDH3, RMND1, RXRA, ATP5F1E, SDCBP, LYPLA1, TSPAN13, NPNT, GNG10, UCP2, SERINC1, PRKAR1A, ID2, CNIH1, SLC6A14, HMGN1, ATP9A, ATP6AP2, FBP1, PMP22, MIR1244-3, GPR160, SELENBP1, ANXA2, H3C10,
ITGAV, ATP1B1, EIF4A2, DDIT4, TMEM14C, H2AC6, NIPSNAP2, LOC100129361, MYO1B, FTH1P5, CD164, COX7A2, HACD1, RPS25, DNAJC1, ESR1, RPS27, LETMD1, SLC12A2, AKTIP, MFSD1, TXNIP, HSPA1A, NQO1, PIK3R3,
BAG3, FXYD3, S100A11, RPL26, UBA5, ANK3, VAMP8, HACD3, CD24, ODC1, H2BC8, SELENOP, EFR3A, SUMF1, BMI1, FHL1, SRP9, TM9SF2, ZG16B, CBX1, YWHAQ, H3P6, PSME1, ENO1, NR3C1,
RAB9A, FOXA1, TMBIM6, MYL12B, TMSB4X, PLEKHF2, H2BC12, SYNGR2, TMEM123, SELENOF, PPT1, DSTN, ZNF217, NPTN, SERINC3, PNRC1, RAB10, TMEM150C, PABPC3, SERINC5, ADIRF, RAB1A, MALAT1, TMEM106C, CIAO2A,
GLB1, GRB14, PLK2, GPRC5A, PSAP, TRIM37, NMD3, SETP4, EFNA1, PTTG1IP, TMBIM4, RNF11, ADM, ARL6IP1, RPL11, GOLPH3, MORF4L1, S100A10, TMEM205, AGR2, EEF2, MT-ND4, SMIM14, ANXA5, EPB41L4A-AS1,
PRDX5, USP32P2, CD55, DTX3L, SNHG19, H1-2, GATA3, EPCAM, CCNI, MRFAP1, KCTD3, F11R, COXFA4, NDUFB11, SOCS2, IRX3, SLC38A1, IER5, DDR1, NBPF14, NBPF15, FGD5-AS1, BASP1, WASHC3, CD63,
RPL27, MYO5C, RPS14P3, ZFP36L2, TBCA, YPEL5, DPM1, HOXC6, ATOX1, MB, TSTD1, TXNRD1, RNF139, XBP1, VMP1, TMC4, RBL2, TMEM59, CCNG2, WSB2, CLU, TSPYL4, SUMO2, GRN, GSTM3,
ETFA, ANXA2P2, CDH1, COMT, HILPDA, WWP1, NME7, NCOA3, FOLR1, CSTA, NBPF9, HLA-A, SYTL2, ASAH1, CST3, RPS13, MAL2, ZFAS1, PPP1R3C, IRF2BPL, CDIPT, EEIG2, H1-0, MTCH1, B2M,
MYO6, SAT1, HSPA1B, FRAT2, CDKN1B, BAMBI, TMSB10, TOMM20, LXN, MANSC1, REEP5, MYL12A, GABARAP, PIM3, PTMAP5, FAM107B, LDOC1, IER3, DSP, CD99, CTSA, SGCG, SH3YL1, RAB25, NACA4P,
SUMF2, MIR4435-2HG, CERS2, RPLP1, MGST1, RSL24D1, ERH, ARL6IP5, EEF1A2, WDR82, C12orf57, ANXA9, SEC11A, EPS8, RPL18AP3, MORF4, ADIPOR2, MIR21, ZDHHC7, ATIC, HEBP1, HMCN1, GTF2IP1, EIF4B, SCP2,
SNHG32, UBP1, FGF13, IFI6, SGMS1, MRFAP1L1, CSDE1, SH3BGRL, FAM174A, SPANXA1, NORAD, TUFT1, TMA7, NDUFB1, C17orf58, GNS, ATF4, H2AC19, SLC39A6, CAPNS1, MLPH, ITM2B, DEK, KLHDC2, RPL39,
ID3, ZNG1F, LRATD2, NCOA4, TCEAL4, CREG1, SUMO1, VPS28, HNRNPH1, ABHD17C, PCLAF, UBE2Q2, CDC50A, DCPH1, HLA-C, BCAS3, RAB11A, SNHG8, TACSTD2, APPBP2, NR2F2, SLC35A1, LASP1, MRPL33, ACSL3,
BTG1, ERP29, DHX40, CUTA, ISOC1, DKK1, PPP1CC, HMGN3, PPP3CA, TCEAL1, ARNT2, KIAA1191, HERPUD1, NUCKS1, ID1, TMEM14A, RHOC, CDK4, CRNDE, RPL6, APP, TOP2B, OSBPL9, KYNU
